Organism: Homo sapiens
Source: KnockTF
Method: differential expression after knockdown or knockout of a transcription factor or cofactor; direction is not given

Most changed genes, in the source's order (500):
TRIM6-TRIM34, ADAMTS1, ADAM12, LIN7A, DPYSL5, STOX2, SNAP91, CHRFAM7A, ATP6V1G2, ESR1, TNC, PAG1, MRO, PRTG, LPAR6, LMO3, LSP1, TFEC, PSD3, LRRC4C, NOS1, NOVA1, RASGRF1, SCN1A, DCLK1,
RSPH10B, SIDT1, ABCA9, CMTM5, MPPED2, SMYD1, ZNF462, CACNA1D, TMEM174, CHRNA3, SCHIP1, GRAMD1B, USH2A, CNTNAP4, TNS4, SLC1A2, ISM2, ADAMTS18, FCRL3, B3GAT1, ZNF704, NEK10, SIRPB1, CCDC190, VCAN,
PROM2, KCNMB2, MEGF11, SEPTIN4, ITK, KCNQ2, EFEMP1, CD96, APOA2, OR4D9, EYS, SLC22A25, H4C12, ENOX1, C4BPA, AMOTL2, VAV3, ZMYND15, PLAC8, PDE1A, WBP2NL, GRM7, CNDP1, TRIM31, SLC22A16,
ADAM28, ADCY2, SLC38A11, TMEM196, NAALADL2, RNLS, SLC36A2, RPSAP52, BMP7, LRP2, MTUS1, GPX2, MOG, FAM20C, VASH2, BCL11A, MATN3, HMGA2, NPNT, PAX5, EPS8L3, LPP, BNC2, SPP1, PKHD1L1,
ACSS3, NR5A2, DPP6, PAQR5, SLC47A1, PODN, GPR142, GRIK3, PTPRZ1, RIPOR2, C1orf87, ELSPBP1, GNAT2, RBFOX3, FRMPD1, SKAP1, TTLL9, TUBA3E, MSRB3, FMO1, P2RY10, PCSK5, PLEKHG1, EPHA5, FZD6,
ZFP3, CTNNA3, COL25A1, HLA-L, GBX1, CTTNBP2, TGM4, FAM149A, PTPRD, CD6, SLC4A4, CGNL1, CCN3, CD300LG, UMOD, CDH6, RIMS2, NRCAM, CMTM7, GPM6B, ADCYAP1R1, IGSF9B, RFX4, EPB41L4A, SLC13A5,
EPS8, RAB3C, C16orf89, OR2A20P, CD34, GPC6, ARSI, CYP4F8, LILRB4, LINC02389, MYL7, CYP2B6, RETREG1, KLK8, CCDC110, JAKMIP2, FAM111B, SIGLEC15, CDH18, CRB1, PLA2G10, GPR149, CADM1, DBIL5P2, ATP4A,
BOLL, UST, RNF125, TMPRSS5, ZFP28, RGS8, B3GNT7, GRIK2, RET, MTNR1A, OR7G3, OLIG3, NLRP11, PCLO, NXNL2, MYOM3, DMRT1, HLA-G, RBMS1, SYT6, NRG2, PLXDC1, TMIGD2, HS3ST4, JCHAIN,
WFIKKN2, CHI3L2, IMPG1, ABCG2, SGCE, SYCP3, AUTS2, FOLR2, SCN8A, TCP11, PDGFRA, ZC3HAV1L, LOC100130950, USHBP1, MUC17, ACTA1, TTC23L, LRRTM4, PRR15, PPFIA2, ASB9, EPB41L3, IRAK3, RAPGEF4, LILRB1,
EYA4, WNT5A, B4GALT6, ATP10B, RARRES1, KLHL31, KLRD1, NLRP3, CADPS, GDNF, ASB18, PCDHA2, PCDHGA10, SLC17A4, NRSN1, RSPH10B2, BLNK, ARK2C, DLGAP1, ATXN1, ADCYAP1, SORBS2, RAET1K, ADA2, SAXO5,
CYP26B1, SLC1A3, SLC5A9, HOXD3, SYT8, CDH12, GSDMA, SLC26A5, MACROD2, ADRA1D, LENEP, PRSS45P, EFCAB5, ACSM2A, HGD, IGFBP2, GFPT2, FCN3, DMP1, C10orf67, GJB3, FHL1, TAS2R3, MYO1B, CYP46A1,
ALDH3A2, EPHA1, CYP24A1, KCNIP3, NRXN1, SLIT3, CCL25, PADI4, BASP1, F10, LOC100422737, ELAVL3, GPHA2, MMP9, GABRA4, HGFAC, P2RX3, DPYSL3, GNLY, APOA1, TRPC6, PCDH10, MDGA2, THSD7B, GPR17,
HKDC1, ACAN, NTNG1, ERBB4, ZHX2, SIRPB2, OR4N3P, PKD1L3, F2, COL27A1, LOC643733, GLOD5, ABCB11, GJA4, KCNQ1, CCR2, CALD1, ARNT2, APOC2, TMEM40, FLJ45079, NACA4P, INMT, HS3ST5, KCNN2,
MUC5B, CBY2, CSH2, GGTLC2, ELF5, ABCG4, SLC18A1, NOX4, COL20A1, TNR, TPH2, FCRL5, KLHL10, HPGDS, TAFA3, HS6ST3, DKFZp434J0226, TSHZ2, CCDC68, LRRN1, CPB1, DPYD, TBC1D29P, TNNC2, NGEF,
CEACAM6, NEFM, SHROOM2, NMNAT2, LINC02915, MRGPRX2, AJAP1, BHMT, SOX2, TREML4, FBLN7, FAM186A, INSYN2B, KCNQ5, HDAC9, LY96, TFF3, PHOSPHO1, PRKN, APP, MSH4, CCN6, CLIC5, GALNT3, OLFML3,
OGFRL1, LDB3, SOX9, STEAP4, MYO5C, PPP1R1B, ABHD12B, PDE6A, BLK, ZNF385B, GABRB2, CACNA1C, ALLC, PTPRK, CXCR1, FBXO40, PRSS12, TAGAP, FAT3, ANKK1, KCNH6, TLR10, RIMKLA, ARSJ, S100A7A,
SCN10A, LSAMP, DCC, KRT77, OR2C3, OLIG2, NEFL, SLAIN1, DSCR9, ZNF618, ROBO1, PDZK1, SLC22A11, IRX3, TH, GPR155, NKAIN2, HP, CRYBB1, OR6S1, RPLP0P2, CYP1B1, SYTL5, KCNJ15, CELF4,
TBC1D30, ZNF345, FGF12, CDYL2, RTP1, OR10V1, FERMT2, POU5F1P3, FUT5, CBR3, LY6G6C, MATN2, CBLN1, IL22RA1, LRRC18, SOX7, EFNA5, EMBP1, ANKRD53, CACNG7, MLLT3, LOC401127, SLC9A9, GUCA1A, SLA2,
OPN1SW, SLC38A3, ELOVL3, ME3, CD7, CCDC149, SLC12A3, CTAG2, LRGUK, DLX6, CDHR2, CLNK, VNN1, SLC14A2, RGR, FAM124A, SGCB, EMB, CELP, PTCRA, THEMIS, GPC5, ZNF829, PEX39, SEZ6,
NRG1, DPP10, CSMD2, ZNF385D, KIF6, ABCA10, ATP1A2, SPACA3, PCOLCE2, HSD17B2, SFRP4, LAX1, SLIT2, WDR64, ARMC3, VGLL3, UGT1A7, OC90, LIAT1, SPATA21, PRKG2, N4BP2L1, KC6, BARX2, SLC9A7

Perturbed factor: BACH1 (DataSet_02_17)
